Gene list: Methyl aminolevulinate (hydrochloride)_J82
Species: Homo sapiens
Database: Harmonizome dataset Tahoe Therapeutics Tahoe 100M Perturbation Atlas
Description: Methyl aminolevulinate (hydrochloride) perturbation in J82 cell line (Tahoe Therapeutics)
Set type: drug perturbation
Association: gene-drug perturbation associations by differential expression of gene following drug perturbation
Measurement: gene expression by RNA-seq

Increased expression (100):
- FTH1 (ferritin heavy chain 1)
- IGFBP3 (insulin like growth factor binding protein 3)
- ATP13A3 (ATPase 13A3)
- TRIO (trio Rho guanine nucleotide exchange factor)
- SERPINE1 (serpin family E member 1)
- AKAP12 (A-kinase anchoring protein 12)
- VEGFA (vascular endothelial growth factor A)
- CALR (calreticulin)
- BHLHE40 (basic helix-loop-helix family member e40)
- MYH9 (myosin heavy chain 9)
- B2M (beta-2-microglobulin)
- FLNB (filamin B)
- CXCL8 (C-X-C motif chemokine ligand 8)
- ARF4 (ARF GTPase 4)
- SEC61A1 (SEC61 translocon subunit alpha 1)
- TMSB4X (thymosin beta 4 X-linked)
- ADM (adrenomedullin)
- ELL2 (elongation factor for RNA polymerase II 2)
- KLF7 (KLF transcription factor 7)
- RBPJ (recombination signal binding protein for immunoglobulin kappa J region)
- P4HB (prolyl 4-hydroxylase subunit beta)
- PALM2AKAP2 (PALM2 and AKAP2 fusion)
- UBA6 (ubiquitin like modifier activating enzyme 6)
- FN1 (fibronectin 1)
- HLA-C (major histocompatibility complex, class I, C)
- NUP58 (nucleoporin 58)
- PLIN2 (perilipin 2)
- CORO1C (coronin 1C)
- SOD2 (superoxide dismutase 2)
- DENND5A (DENN domain containing 5A)
- RHOA (ras homolog family member A)
- CCNL1 (cyclin L1)
- RAD23B (RAD23 nucleotide excision repair protein B)
- USP3 (ubiquitin specific peptidase 3)
- JUN (Jun proto-oncogene, AP-1 transcription factor subunit)
- PPP1R15B (protein phosphatase 1 regulatory subunit 15B)
- ANKRD10 (ankyrin repeat domain 10)
- MMP12 (matrix metallopeptidase 12)
- ZNF841 (zinc finger protein 841)
- TFG (trafficking from ER to golgi regulator)
- BTG1 (BTG anti-proliferation factor 1)
- ABCA1 (ATP binding cassette subfamily A member 1)
- ANXA2 (annexin A2)
- OGA (O-GlcNAcase)
- BZW1 (basic leucine zipper and W2 domains 1)
- OLR1 (oxidized low density lipoprotein receptor 1)
- PJA2 (praja ring finger ubiquitin ligase 2)
- PODXL (podocalyxin like)
- SPOCK1 (SPARC (osteonectin), cwcv and kazal like domains proteoglycan 1)
- ANXA5 (annexin A5)
- ZEB2 (zinc finger E-box binding homeobox 2)
- COL7A1 (collagen type VII alpha 1 chain)
- TGFB2 (transforming growth factor beta 2)
- ADAM9 (ADAM metallopeptidase domain 9)
- HIF1A (hypoxia inducible factor 1 subunit alpha)
- TNFAIP3 (TNF alpha induced protein 3)
- TRPC4 (transient receptor potential cation channel subfamily C member 4)
- CEP250 (centrosomal protein 250)
- TRIM33 (tripartite motif containing 33)
- COPA (coat protein complex I subunit alpha)
- RPN1 (ribophorin I)
- CRY1 (cryptochrome circadian regulator 1)
- DRAM1 (DNA damage regulated autophagy modulator 1)
- RNF145 (ring finger protein 145)
- RAB8B (RAB8B, member RAS oncogene family)
- RSL1D1 (ribosomal L1 domain containing 1)
- TSC22D2 (TSC22 domain family member 2)
- SF3B1 (splicing factor 3b subunit 1)
- ARGLU1 (arginine and glutamate rich 1)
- PDIA3 (protein disulfide isomerase family A member 3)
- MARCHF6 (membrane associated ring-CH-type finger 6)
- COL5A1 (collagen type V alpha 1 chain)
- SMAD3 (SMAD family member 3)
- CD47 (CD47 molecule)
- CTNNBL1 (catenin beta like 1)
- CLDND1 (claudin domain containing 1)
- MYL6 (myosin light chain 6)
- LOXL2 (lysyl oxidase like 2)
- INSIG2 (insulin induced gene 2)
- CXCL3 (C-X-C motif chemokine ligand 3)
- TEX10 (testis expressed 10)
- BMPER (BMP binding endothelial regulator)
- UBAP2L (ubiquitin associated protein 2 like)
- AHNAK (AHNAK nucleoprotein)
- TMEM41B (transmembrane protein 41B)
- B4GALT5 (beta-1,4-galactosyltransferase 5)
- KDM6A (lysine demethylase 6A)
- FAM162A (family with sequence similarity 162 member A)
- MATR3 (matrin 3)
- NCOA3 (nuclear receptor coactivator 3)
- HILPDA (hypoxia inducible lipid droplet associated)
- SLC12A8 (solute carrier family 12 member 8)
- SUPT5H (SPT5 homolog, DSIF elongation factor subunit)
- PPP1R15A (protein phosphatase 1 regulatory subunit 15A)
- ANKRD36 (ankyrin repeat domain 36)
- XPO6 (exportin 6)
- SPRED2 (sprouty related EVH1 domain containing 2)
- POU2F1 (POU class 2 homeobox 1)
- CPAP (centrosome assembly and centriole elongation protein)
- NPEPPS (aminopeptidase puromycin sensitive)

Decreased expression (100):
- GAPDH (glyceraldehyde-3-phosphate dehydrogenase)
- HLA-B (major histocompatibility complex, class I, B)
- NALF1 (NALCN channel auxiliary factor 1)
- ASPH (aspartate beta-hydroxylase)
- FTL (ferritin light chain)
- MT2A (metallothionein 2A)
- TXNRD1 (thioredoxin reductase 1)
- HSP90AA1 (heat shock protein 90 alpha family class A member 1)
- ZNF432 (zinc finger protein 432)
- NDRG1 (N-myc downstream regulated 1)
- MARCKS (myristoylated alanine rich protein kinase C substrate)
- RPS6 (ribosomal protein S6)
- TEAD1 (TEA domain transcription factor 1)
- EXT1 (exostosin glycosyltransferase 1)
- FNDC3B (fibronectin type III domain containing 3B)
- DIAPH3 (diaphanous related formin 3)
- IL6ST (interleukin 6 cytokine family signal transducer)
- SQSTM1 (sequestosome 1)
- ACTG1 (actin gamma 1)
- HEG1 (heart development protein with EGF like domains 1)
- MT1X (metallothionein 1X)
- ZBTB20 (zinc finger and BTB domain containing 20)
- HSPA5 (heat shock protein family A (Hsp70) member 5)
- LDHA (lactate dehydrogenase A)
- TPT1 (tumor protein, translationally-controlled 1)
- PKM (pyruvate kinase M1/2)
- DPYD (dihydropyrimidine dehydrogenase)
- SMC4 (structural maintenance of chromosomes 4)
- CCND1 (cyclin D1)
- HNRNPA2B1 (heterogeneous nuclear ribonucleoprotein A2/B1)
- RPS8 (ribosomal protein S8)
- CENPF (centromere protein F)
- GOLGB1 (golgin B1)
- KTN1 (kinectin 1)
- ASAP1 (ArfGAP with SH3 domain, ankyrin repeat and PH domain 1)
- NIPBL (NIPBL cohesin loading factor)
- HSPD1 (heat shock protein family D (Hsp60) member 1)
- EIF4G3 (eukaryotic translation initiation factor 4 gamma 3)
- EIF4G2 (eukaryotic translation initiation factor 4 gamma 2)
- GNAQ (G protein subunit alpha q)
- C6orf62 (chromosome 6 open reading frame 62)
- RHOBTB3 (Rho related BTB domain containing 3)
- ATRX (ATRX chromatin remodeler)
- RPLP2 (ribosomal protein lateral stalk subunit P2)
- NUCKS1 (nuclear casein kinase and cyclin dependent kinase substrate 1)
- MAP1B (microtubule associated protein 1B)
- SMYD3 (SET and MYND domain containing 3)
- YWHAB (tyrosine 3-monooxygenase/tryptophan 5-monooxygenase activation protein beta)
- DCBLD2 (discoidin, CUB and LCCL domain containing 2)
- RBMS3 (RNA binding motif single stranded interacting protein 3)
- ANKRD12 (ankyrin repeat domain 12)
- FOXP1 (forkhead box P1)
- PLSCR1 (phospholipid scramblase 1)
- CLTC (clathrin heavy chain)
- STAT1 (signal transducer and activator of transcription 1)
- DST (dystonin)
- AFAP1 (actin filament associated protein 1)
- SRGAP1 (SLIT-ROBO Rho GTPase activating protein 1)
- PTPRG (protein tyrosine phosphatase receptor type G)
- CDKAL1 (CDKAL1 threonylcarbamoyladenosine tRNA methylthiotransferase)
- TENM3 (teneurin transmembrane protein 3)
- ASPM (assembly factor for spindle microtubules)
- SAMD12 (sterile alpha motif domain containing 12)
- DNAJA1 (DnaJ heat shock protein family (Hsp40) member A1)
- IMMP2L (inner mitochondrial membrane peptidase subunit 2)
- HSP90B1 (heat shock protein 90 beta family member 1)
- BBX (BBX high mobility group box domain containing)
- WWOX (WW domain containing oxidoreductase)
- RPS2 (ribosomal protein S2)
- DEK (DEK proto-oncogene)
- PHLDB2 (pleckstrin homology like domain family B member 2)
- RPL27A (ribosomal protein L27a)
- RPLP1 (ribosomal protein lateral stalk subunit P1)
- PFN1 (profilin 1)
- OSMR (oncostatin M receptor)
- HMGB1 (high mobility group box 1)
- NUFIP2 (nuclear FMR1 interacting protein 2)
- STAU1 (staufen double-stranded RNA binding protein 1)
- ERBIN (erbb2 interacting protein)
- ZNFX1 (zinc finger NFX1-type containing 1)
- POTEF (POTE ankyrin domain family member F)
- VIM (vimentin)
- ASCC3 (activating signal cointegrator 1 complex subunit 3)
- H1-4 (H1.4 linker histone, cluster member)
- HMGA1 (high mobility group AT-hook 1)
- HLA-E (major histocompatibility complex, class I, E)
- TUBA1B (tubulin alpha 1b)
- PARP14 (poly(ADP-ribose) polymerase family member 14)
- RPL12 (ribosomal protein L12)
- PDE4D (phosphodiesterase 4D)
- PLOD2 (procollagen-lysine,2-oxoglutarate 5-dioxygenase 2)
- EIF2AK2 (eukaryotic translation initiation factor 2 alpha kinase 2)
- DLG1 (discs large MAGUK scaffold protein 1)
- RPL30 (ribosomal protein L30)
- E2F3 (E2F transcription factor 3)
- SET (SET nuclear proto-oncogene)
- SMARCC1 (SWI/SNF related BAF chromatin remodeling complex subunit C1)
- TMSB10 (thymosin beta 10)
- ADNP (activity dependent neuroprotector homeobox)
- TAS2R14 (taste 2 receptor member 14)
